Organism: Homo sapiens
Source: Enrichr library LINCS L1000 Chem Pert
Set type: genes differentially expressed after treatment with a drug or compound
Resource: https://clue.io/

Up-regulated or higher (49):
- ADH5 (alcohol dehydrogenase 5 (class III), chi polypeptide)
- ALDH3A1 (aldehyde dehydrogenase 3 family member A1)
- ALDH3A2 (aldehyde dehydrogenase 3 family member A2)
- ALDOB (aldolase, fructose-bisphosphate B)
- ANK1 (ankyrin 1)
- ANKRD12 (ankyrin repeat domain 12)
- APBB2 (amyloid beta precursor protein binding family B member 2)
- APEH (acylaminoacyl-peptide hydrolase)
- ARFIP2 (ARF interacting protein 2)
- B3GALT1 (beta-1,3-galactosyltransferase 1)
- BASP1 (brain abundant membrane attached signal protein 1)
- BNC2 (basonuclin zinc finger protein 2)
- CACNA1I (calcium voltage-gated channel subunit alpha1 I)
- CASKIN2 (CASK interacting protein 2)
- CCKAR (cholecystokinin A receptor)
- CD40 (CD40 molecule)
- CD81 (CD81 molecule)
- CDH3 (cadherin 3)
- CDHR1 (cadherin related family member 1)
- CEP97 (centrosomal protein 97)
- CLN3 (CLN3 lysosomal/endosomal transmembrane protein, battenin)
- DICER1 (dicer 1, ribonuclease III)
- DOCK6 (dedicator of cytokinesis 6)
- EP300 (EP300 lysine acetyltransferase)
- EPHA7 (EPH receptor A7)
- ERGIC3 (ERGIC and golgi 3)
- ERLIN1 (ER lipid raft associated 1)
- HEBP1 (heme binding protein 1)
- HLF (HLF transcription factor, PAR bZIP family member)
- HLTF (helicase like transcription factor)
- HSPH1 (heat shock protein family H (Hsp110) member 1)
- HTR5A (5-hydroxytryptamine receptor 5A)
- IFNGR1 (interferon gamma receptor 1)
- IGHM (immunoglobulin heavy constant mu)
- LOXL1 (lysyl oxidase like 1)
- MBNL2 (muscleblind like splicing regulator 2)
- MELK (maternal embryonic leucine zipper kinase)
- NPAS2 (neuronal PAS domain protein 2)
- PLXDC1 (plexin domain containing 1)
- POLD4 (DNA polymerase delta 4, accessory subunit)
- PTK2B (protein tyrosine kinase 2 beta)
- RNASEH2A (ribonuclease H2 subunit A)
- SH3BP5 (SH3 domain binding protein 5)
- SLC29A1 (solute carrier family 29 member 1 (Augustine blood group))
- SLC5A6 (solute carrier family 5 member 6)
- SMC1A (structural maintenance of chromosomes 1A)
- SPINK2 (serine peptidase inhibitor Kazal type 2)
- SYNGR3 (synaptogyrin 3)
- TRMT5 (tRNA methyltransferase 5)

Down-regulated or lower (32):
C14orf93, ATXN10, EFHD1, ITCH, AOX1, HBB, ACRV1, DFFB, DSG2, CAPZA1, KLHDC8A, ELAVL4, PGM5, HESX1, NR3C1, ATP2B1, DR1, AP3S2, ZNF10, ALDH6A1, BBS7, CCL18, NRTN, CMAS, ASPH,
DYNC1LI2, RTN3, ARHGAP33, IREB2, CD8B, CLPP, ALDH3B1

Gene set: CPC008 HEPG2 6H-ncgc00182380-01-10.0
